K562 DAPHNETIN 1ΜM 24H
Homo sapiens, Enrichr library Sciplex Drug Perturbation Signatures 2025

Set type: genes differentially expressed after treatment with a drug or compound
Resource: https://jaspar.elixir.no/

Up-regulated or higher (500):
CMC1, ATP11A, NAT10, NCAPG2, CFDP1, HAT1, SNRPG, EDEM3, PDSS2, CHD4, RPS18, AFG1L, DIS3, ABHD2, KIF13A, ATP2A2, TMEM209, EIF3G, SMYD3, TLK1, STYXL1, SAMD5, PACS1, MED27, RAB6A,
NDUFA10, BCR, ACER2, PRKAR2B, NPLOC4, PRRC2C, XRCC5, KATNBL1, AFG2A, RPL32, DTD1, STIM2, QKI, NUMB, NUDC, TBCEL, BRIP1, RBBP4, TNIK, TTBK2, RABL6, CCDC32, TRIM33, BUB1, SCD,
PARD3B, SEL1L3, BICD1, TGFBR3, UBE2I, CENPC, CHCHD3, VAPB, NEMF, SLC39A11, ATP2B4, DNAH14, BCLAF1, SPIDR, METTL16, GALNT15, RBM20, COMMD3, LRCH1, UVRAG, FTH1, NUMA1, CYP20A1, GPATCH8, SETD2,
LDHA, XPO1, CLASP1, ILRUN, CCDC18, PHIP, MAP4K3, MARCHF3, AGO2, THRAP3, ZNF292, ITCH, SMG6, WDR13, RNF24, ATAD2, SELENOF, RTTN, EIF2AK3, RAB27B, SOS2, ASXL1, CCT3, SSBP4, LYPLA1,
CLTC, ZNF3, PSME3IP1, P3H1, CCM2, POLH, PARP14, POLA1, IST1, HLCS, ZFR, MUSK, RALY, CEPT1, PRKCA, ZNF652, KPNA6, EIF2A, EPS15L1, TCF12, EIF2B3, STX12, ATG14, RPS15, IARS1,
NCKAP5L, FKBP5, FADS2, LIMK2, NUP62, GSE1, CLIC1, HACD3, MSR1, ZNF654, LSM14A, DST, DSG2, SIRAL2, VPS25, FOXO3, ZBTB43, SCN9A, SLC10A7, PCM1, RPS2, PHF7, DOCK9, KANSL1, MKLN1,
MED12, TTC27, PPIB, EIF3K, ZCCHC7, PCBP2, PSMD4, HBG1, PCCA, VPS13D, SNX29, ZRANB3, RPLP2, SLC6A8, FGD6, POFUT4, PRKN, KIZ, EIF2AK4, NCBP1, EIF5AL1, SH3GL1, STK24, ZC3H13, NOC2L,
PREPL, TACC1, PPP6R1, RNASE3, TUBB, PHF6, MRPS18A, ZNF239, NLK, DCAF6, ZNF891, GABPB1, ZNF562, SENP5, NCAM2, RBM15, DOCK2, GTF2IRD1, INTS7, PIGB, PIAS2, ITGAV, LIN52, YTHDC2, TIPIN,
LUZP1, WDR70, TAX1BP1, HNRNPM, TANGO2, MIER1, HMGA1, NOP58, ADNP, FBXL18, TMEM41B, MAPKBP1, SLC30A7, PDS5A, PA2G4, SNX13, BTBD9, PPP2R2A, JTB, RPL10A, PSMA5, LYN, SUGP2, DNAJA3, RNF115,
NPHP4, OLA1, MBNL2, TMEM68, FAM184A, SORCS1, PLEKHA2, NUP133, BLTP2, PSMC4, MRPL20, RAB40C, PRKCB, SLC38A6, IQSEC2, SERPINB6, NFATC3, SACK1H, SLC25A40, SEC24C, CELF2, EIF4G3, LTN1, SPAG9, RTN3,
KCNQ5, HIVEP1, NUCB2, KEL, YIF1B, PHGDH, EEF2, KAT6A, HMBOX1, XPR1, RHOBTB3, NUP98, VDAC2, SMARCC2, PPP1R9B, PIP4K2A, KLHDC10, PKP4, EVI5, ENO1, TMEM167B, FLNA, FKBP14, SRMS, EEF2K,
CHD3, KIF14, ANP32A, H3C4, SLC30A6, RRP36, ELL2, MED15, RMND1, RNGTT, SNX6, MVD, LYRM4, SREBF2, OTUD5, TFDP2, RANBP3, GABRE, JMJD1C, IQGAP2, TMEM135, GOLGA4, SMG1, RPL36A, PFKFB4,
UBB, SNX14, RCSD1, TOPBP1, LRSAM1, HIPK2, DHCR24, ACTN4, PPP6R2, DCAKD, CFH, FUS, TMOD3, LHFPL2, AIG1, NCOR2, ST6GAL1, ASH1L, ST7L, MYO1D, PPM1G, TGFB1, WDR82, SUCLG2, HEATR5B,
SERP1, BAHD1, ZNF83, RGS20, CEP104, USP8, CEP95, MFSD12, UXT, EFL1, TRIP12, SKP1, TTC28, CYFIP1, GINS2, IREB2, PHF20, CALR, PLOD3, DMXL1, NOL8, LRCH3, FCHSD2, RANBP9, GNB4,
CNOT2, RPS6, UBE3C, EPB41L1, NOTCH1, HSP90AB1, CYRIB, HEPH, RER1, RHAG, ZWILCH, SSU72, SIL1, WDR44, PTH2R, ZFPM2, ZNF789, AHCTF1, PPM1H, MMADHC, ANKRD13C, POC5, NUDCD3, PLEC, KMT2C,
TUBB6, CTSC, FAF2, QPRT, SIK3, PSMB2, HDAC7, P2RX1, SP3, HBS1L, RAB10, ACTR3C, MACROD1, ELAPOR2, STAT3, SPG7, KIF16B, OGT, MEIOB, INO80, LOC112694756, SMYD2, EIF4B, ERC2, GALK2,
SFMBT2, PMM2, TPX2, PLOD1, RPLP0, MACF1, SLC25A44, HSPBP1, MTDH, IWS1, MTHFD1L, ZNF440, AKR1C1, UHRF2, STIP1, PSMD2, DGKH, RLF, LIN54, EEFSEC, MLXIP, SRRM2, FANCM, GGA2, NCAPG,
RPL34, FRYL, ERC1, NUP107, HSP90B1, SRGAP2, PPIG, CHFR, FLNC, ASAP1, ZBTB35, VKORC1L1, REV3L, EML4, LONRF3, IGSF1, EHBP1L1, KIDINS220, SEC31A, IQGAP1, AKAP10, PPP3CC, MAP3K7, DHCR7, MGAT5,
RAP1B, MAPK6, FYB1, YWHAQ, DCAF7, RPS8, SACK1D, RPLP1, WSB1, INSIG1, UTP20, DNAJC5, ATP11B, CTSB, RPL3, ELP4, EXPH5, IGF2R, NCALD, CMC2, ATF6B, CNTRL, PRKDC, CNTN5, LIMA1,
COLGALT2, TCFL5, RSBN1L, CLSTN1, NSD2, MRPL11, TLE5, ST3GAL3, TIMP1, ECE1, PITRM1, KTN1, MED13L, PDPR, CENPF, PCDH9, AK1, HMMR, MPRIP, UQCRH, SUSD1, SPIRE1, ZNF207, BCL2L13, ZNF385A

Down-regulated or lower (499):
MED13, SCMH1, SERPINA2, KRIT1, ZFYVE28, SLC1A5, CERT1, UBE2K, MPHOSPH9, ELOF1, SLC3A2, HNRNPC, PHC3, CDC27, ANKRD13D, RNF38, MAML2, FAM135A, TTC7A, PI4KB, ATF5, FAM222B, VPS72, ACTR2, KLHL8,
CELF1, BCL2L1, SOS1, EIF2AK1, GABRG3, NUP214, FOXP1, UBR4, MMS22L, ACSL4, RNF213, ZDHHC14, NMNAT1, COMMD10, RNF111, GAPDH, PUM3, VTI1A, HERC4, BSG, CCT2, TBC1D15, APOO, CCDC91, VPS13A,
ZC3HC1, BCAP29, EPB41, FGF13, PTMS, EXOC2, HDAC8, PRKRIP1, ECPAS, PAPSS1, MAN1A1, TRPM7, NOL10, MAVS, NUFIP2, WWOX, ALDH1A2, HUWE1, TRPS1, TNRC6B, CBL, TFR2, GATD1, ARHGAP18, RPSA,
SNX1, MTMR3, PDSS1, UBE2Z, AFMID, TNFAIP8, PUS7, SIPA1L3, OSBPL3, LRRC8B, FAF1, GMPS, POM121C, STX5, ITFG1, RHEB, FAM168A, FNDC3A, ANGPT1, SEMA4B, ATF6, MTCL1, CDK6, MAP3K5, TGFBR1,
MSI2, MARCHF7, PTPN2, HELZ, GMNN, SSH2, UBR3, SMCHD1, DEPDC1B, TULP3, MBNL1, UBR1, SLC16A1, CPED1, HNRNPR, GLB1, DCHS2, KIAA0319L, NVL, GTF2E2, SAMSN1, RSL24D1, PTGES3, LCLAT1, PRDX5,
DGCR2, RMND5B, MRPS18B, SLC35D4, MLLT10, CDK8, LCOR, NIBAN1, SLC25A16, BBX, ARID2, FBXL20, TRIM24, PRKCSH, FDPS, OSBPL9, KIF2C, PPP2R3C, EEF1D, RRAS2, ODR4, ACBD6, AHCYL2, PDIA4, RAD23B,
AGPAT3, HSPA9, RANBP10, MAP3K20, FOXN2, MACC1, WNK1, TAF15, H2AZ2, DDX46, BMPR2, NCOA1, DRC8, AVL9, SACM1L, COMMD1, SAP130, RUNX1, MLLT6, MTMR14, PICALM, SATB2, RB1CC1, THOC1, KAZN,
TRNAU1AP, KATNA1, QRICH1, BTBD7, RHBDD2, FBH1, IRAK1, WASF2, EXOSC7, NCKAP1, CNTROB, AGPAT4, SLC20A2, SAFB2, RBM39, RPL23A, HSPA5, TXNRD2, ERCC3, SPPL3, CAPRIN1, ICA1, LRRC69, ACTN1, CDK12,
POLG2, RAB1A, RNASE12, VDAC1, ST8SIA6, SMIM44, EGLN1, KPNA2, RPL22, GLRX3, SBF2, NIPBL, SPRED2, RSRC1, GLUL, MICAL3, PML, PKM, PLEKHA5, PUM1, GALNT2, SMURF1, FAM20B, RPRD1A, CNOT4,
SLC6A6, YWHAG, HIC2, HBZ, SGMS1, CUX1, SCARB1, EXOC3L2, SEMA3C, ZFAND3, UIMC1, PLEKHB2, TAF2, RBPJ, FAR1, ANK3, ADGRB3, CNOT1, METTL8, METTL2A, MPC1, TNKS, ABL2, NEMP1, VPS50,
PRMT3, NSUN4, ZBTB20, UBAC1, GATAD2B, CHD8, ACSS2, ADAMTS3, SLC25A37, ANK1, ZMYM2, SLC2A1, GEMIN5, GALNTL6, GOT2, EIF4G1, DMTF1, NR1H2, DCP2, RAPGEF2, PKN2, GALNT5, GDNF, RAB11FIP1, PIP5K1A,
ASPM, OGA, NIPSNAP2, TNFRSF10A, GIT2, KDM3B, NAP1L4, CEP85, SETX, ANLN, PABPC1, GATAD2A, RNF138, FHIT, SEC63, YME1L1, GNAI3, KIAA1328, ANKS1A, GABPB2, NSMCE2, KHDRBS1, ELF2, PIGU, MRTFB,
KRT19, DGCR8, NETO2, CTNNB1, ARHGEF12, STX8, INTS6L, LARP1, TGOLN2, FNBP1, FAM120A, ATG7, HDGF, PRAME, CLIC2, ENOSF1, STRN3, BMP2K, GDA, NPAT, TNPO1, BDP1, ESCO1, USP6NL, HNRNPU,
CHD9, ARFIP1, RPL19, MYL4, UBA6, PPP2R5C, TNNT1, MSH6, CYB5R4, LRP12, PPARD, TYW1, PTPN7, RC3H1, UBE4B, HP1BP3, MEF2C, TMEM245, PTK2, USP24, L2HGDH, REEP3, RERE, TBC1D5, PRMT1,
KHSRP, YES1, LRRC61, TM2D1, NEDD4L, TADA3, COG5, TIMM44, RPS6KA5, PEAK1, ARIH1, IGF1R, P4HB, INTS6, KMT5B, FAM13B, IMMT, PACSIN2, UBN2, RPS4X, CEP83, PHTF2, PCMTD1, RBMX, NKTR,
USP7, FBXL17, TAC4, MYO18B, FXR1, ZCCHC2, EYA3, PXDN, RCC1, PITPNA, TTC7B, WDR27, MMS19, GON4L, ACTR3B, PIF1, CNOT10, SREBF1, TRMU, CDYL, ANKRD12, KIF2A, CLIP1, GPBP1L1, CNOT6,
SETD5, TMEM168, CMIP, CDCA8, SQSTM1, FKBP8, SPECC1, CAPZB, EXOC6B, TBC1D14, CD2AP, EZH1, RTN4, PANK3, KLHL5, GMPR, RABEPK, BAZ1A, MAP1B, ZMYM4, SERBP1, PANK2, AAK1, ANKRD27, SPRED1,
SCAF8, CMBL, IGF2BP2, DCAF10, SPTBN2, SAFB, SORBS1, MTA3, GLO1, PROC, RNF19A, TFCP2, MARK4, TMED10, SBNO1, ZNF276, KDM1A, TANC2, KDM2A, PPM1F, RBL2, TEAD1, MCPH1, SRPK1, CD59,
EIF3J, LRBA, SORT1, SMC4, ATP1B3, ATF7IP2, EEA1, CD163L1, CCNY, CRKL, SND1, MYO9B, NDUFS4, ADAMTS14, ZNF638, MEIS2, ADGRV1, AFF1, NF1, KDM2B, CCDC88A, RAB7A, ZEB2, ANP32B, ORC3,
AOPEP, FBXL13, ACOT9, DENND5A, USP9X, CSDE1, ADSS2, AMOTL1, STAU1, STK11, PARK7, SEPTIN11, PPTC7, STRIP2, IPO7, BPTF, ABL1, HSP90AA1, GOLGA3, FNBP4, CDC73, MAPK1, TET3, GAB2
